ARAF knockdown 96h HCC515
Homo sapiens, Enrichr library L1000 Kinase and GPCR Perturbations

Set type: genes differentially expressed after knockdown, knockout, mutation or overexpression of the named gene
Resource: https://clue.io/

Up-regulated or higher (300):
AAGAB, AATF, ABCB8, ABTB2, ADGRE3, ADH6, AGAP2, AGFG2, AP5Z1, APPL1, AQR, ARHGEF12, ARHGEF4, ARMC7, ATF6B, ATP1A3, ATP2B3, ATP8B2, B3GNT4, BACE2, BFSP2, BLTP1, BMP6, BMX, BRSK2,
C1orf159, CA5A, CABP2, CACNA1S, CADM3, CADM4, CALCR, CCNT2, CCPG1, CCT8L2, CD28, CDC14A, CDKN2D, CDX4, CEACAM21, CEACAM4, CHIA, CHPF2, CIB2, CLASP1, CMKLR1, CMKLR2, CNNM1, CNNM2, COL11A2,
COQ7, COQ8A, CRACDL, CREBZF, CRYBA2, CRYGC, CSF2, CTDSP2, CUL3, CYP2A7P1, CYP3A43, CYP7B1, DDX18, DDX28, DDX42, DGKI, DLX6, DRC11, DRICH1, E2F2, EEF1A1, EEF1G, ELOC, EMC1, EML3,
ERAP1, ERI2, EXTL1, FAM120C, FAM215A, FAM90A1, FASTKD2, FBXL18, FKRP, FOXD3, FOXL1, FOXO4, FXYD7, GAA, GAB1, GABRR2, GBX1, GDF11, GJA9, GLOD4, GLUD2, GNG3, GPER1, GPN1, GPR25,
GPR32, GRIA4, H2AC15, H2AC4, H2BC11, H3-4, H4C13, H4C7, HCG4, HDAC4, HES2, HRH3, HTR2C, ICMT, IDH3A, IFNA2, IGHA1, IL13, IL17A, IL23A, IL24, IL33R, INSL6, IRGC, IST1,
ITGB5, KAT6B, KAT8, KBTBD4, KCNC2, KCND2, KCNH4, KCNIP2, KCNQ3, KIF25-AS1, KNOP1, KRT33A, KRT84, LILRA1, LIMK1, LINC00474, LINC01963, LLPH, LOC100129648, LOC100294145, LOC339290, LOC400084, LRPPRC, LRRC49, LYZL6,
MAGEL2, MAL, MAP3K9, MAPK11, MAPK4, MGC2889, MLLT1, MLN, MOS, MPC2, MPIG6B, MRM1, MST1L, MTHFR, MTNR1B, MUC6, MUSK, MYT1, MZF1, NAA60, NBAS, NDRG4, NOP14-AS1, NRXN1, NTN3,
NUDT18, NUP155, OR10C1, OR2B6, P2RX2, PBRM1, PBX2, PCDHA5, PCDHGA1, PCDHGA11, PCDHGA9, PDE6A, PDE7B, PDGFB, PDIA5, PHF14, PHLPP1, PLA2G2E, PLEKHH3, PLP1, PODXL2, POLG, PPY2P, PRDM12, PRDM16,
PRO2964, PRR14, PRSS50, PSG11, PSPN, PTH2R, PYGL, RAD51B, RASA1, RASAL2, RBM19, RCVRN, RIF1, RIMS2, RLBP1, RNMT, RPL19, RPL21, RPL27, RPL30, RPL32, RPL39, RPL41, RPL7A, RPLP0,
RPS10, RPS12, RPS14, RPS18, RPS23, RPS29, RPS4X, RPS6, RRAGB, RRN3, SAFB, SBNO1, SCN10A, SCN2B, SCN7A, SCTR, SDHB, SEC31B, SEMA7A, SENP6, SH2B1, SIX5, SKIC8, SLC18A3, SLC19A1,
SLC26A10P, SLC36A1, SLC9A5, SMG8, SNAP25, SOX1, SPCS1, SQSTM1, SRC, ST20, ST3GAL4, ST6GALNAC2, STAP2, SUPT7L, TAF4, TAOK2, TAPT1, TCOF1, TGFBR2, THADA, THUMPD1, TK2, TLL2, TMEM147, TMEM74B,
TMEM94, TMUB2, TNFRSF10C, TNKS, TNXB, TOGARAM1, TRPM3, TSN, TUSC2, TUT4, UBE2B, UCN, UNC93A, URB1, USP19, VAX2, VPS13B, WDR43, WDR70, WRAP73, ZBTB10, ZBTB14, ZFTRAF1, ZNF688, ZSCAN12

Down-regulated or lower (300):
AAAS, ACKR5, ACOT11, ACRV1, ADAM3A, ADAMTSL4, ADCK2, ADCYAP1R1, ADGRV1, ADRA1A, ADRB2, AKAP5, AKIRIN2-AS1, ALOXE3, ALX3, AMELY, ANAPC10, ANKMY1, ANKRD26, ANXA2P3, AP3B1, ARL15, ARSF, ASCL3, ATAD5,
ATP5PO, ATXN8OS, AVPR1B, BORA, BTRC, C10orf95, C13ORF41, C6orf15, CACNG5, CATR1, CBL, CCDC30, CCDC57, CCDC82, CCDC87, CCNB1, CDC25C, CDC45, CDH9, CDK6, CENPO, CEP250, CEP41, CFAP70, CHAF1A,
CHML, CHRNB4, CLDN11, CLOCK, CLPP, CNGB3, COPE, CRCP, CRYBB2P1, CYB561, CYLC1, CYP2A13, CYP2A7, DAGLA, DCLK2, DDX27, DGCR11, DGKE, DKFZP434C153, DLG2, DMC1, DNAH3, DNM2, DPF1, DRAP1,
DRG2, DSTNP2, DTNB, DTX2P1-UPK3BP1-PMS2P11, E2F1, EGOT, EIF3M, ELAC2, ELOVL6, ENOX2, EPM2A, ESS2, EWSR1, EXOG, EYA3, F2RL3, FAABTP, FAM224A, FANCE, FASTKD4, FETUB, FGF21, FLJ11292, FLJ21369, FMO6P,
FSCN3, GAD2, GAS2L1, GDPD2, GGTLC2, GIP, GLI2, GNAT2, GNL3LP1, GPATCH4, GPLD1, GPR22, GRIN2B, GRM8, GTF2F1, GUCA1A, GUCY1B2, GUF1, HECW1, HMGN5, HTR6, HUNK, HUS1, IFNA5, IGH,
INCENP, IRAK4, ITGAX, IVD, KCNC3, KCNJ5, KCNV2, KIAA0319, KIR2DS1, KIR2DS3, KIR3DX1, KLHL22, KLK15, KPLCE, KRT32, KRT37, KXD1, LAMB4, LCOR, LIAS, LIM2, LINC00115, LINC01565, LOC100127972, LOC100131532,
LOC100287483, LOC100505960, LOC100507164, LOC145678, LOC284244, LOC647070, LRAT, LRCH1, LUZP4, MAGEC2, MBL1P, MCM3AP, MIER2, MKRN3, MMP24, MROH7, MTMR7, MTMR8, MUC3A, MUS81, MVB12B, MYCNOS, NAA11, NAA35, NCAPH2,
NCR2, NEK11, NF2, NHERF4, NIN, NOS1, NPFFR1, NPY2R, NR2E1, NR2F6, NYX, OLAH, ONECUT1, OR12D2, OR1E1, OR2S2, OR52A1, OR7C1, OR7E24, OTUD4, OTUD7B, PCDH11Y, PCDHB17P, PCDHGB6, PCLAF,
PCLO, PCSK6, PDE1C, PEX5L, PGPEP1, PIWIL1, PMS2P4, POLL, POU6F1, PRKAG2, PSG1, PSMC2, PTGER3, PTPN1, QPCTL, RAB3IL1, RAB40A, RAD23A, RAD51, RANBP1, RASSF8, RBM34, RGS6, RHO, RNF17,
RNF6, RPL10, RRH, RSU1, RTEL1, SAGE1, SCN5A, SHMT1, SLC18A1, SLC19A4P, SLC22A13, SLC49A3, SLC5A12, SLC5A2, SLC5A4, SLC68A1, SNRNP35, SP1, SPATA1, SPATA6L, SPN, SPRYD7, SRGAP3, SUGP1, SUGP2,
SUV39H2, SYT12, TAF13, TAS2R13, TAS2R4, TAS2R7, TAS2R8, TBC1D2, TCF20, TCL6, TDRD3, TEDC2, TES, TEX14, TFIP11, THRA, TIMELESS, TIMM50, TLX2, TMC7, TMEM161A, TMEM63A, TNFSF12, TNNI3K, TNRC6B,
TOP3A, TREX2, TRIM62, TRPV5, TTC23, TTC38, TYMS, UTF1, VPS53, WNT8B, YJU2, YY2, ZCCHC4, ZNF208, ZNF3, ZNF335, ZNF343, ZNF384, ZNF460, ZNF480, ZNF510, ZNF589, ZNF613, ZNF695, ZSWIM1
